# Epigenomics Characteristics Lps Cd127 GSE159118 1

Organism: Homo sapiens
Source: Enrichr library RNAseq Automatic GEO Signatures Human
Set type: genes differentially expressed between conditions of a GEO RNA-seq study

Up-regulated or higher (250):
AL513122.2, LMAN1, GSN, APOOL, FBP1, EIPR1, IL7R, AKR1C2, TGFBI, ARPC4-TTLL3, MAF, LPL, AL023875.1, RNF170, ARL4C, CRIP1, PEAK1, PPFIBP1, FABP5, ZNF433, ZNF678, GEM, CYTIP, PDE8B, RASAL2,
SLF1, CLEC7A, AK8, IL21R, SMIM30, BCL7A, FAM114A1, CLDN23, PTPRM, ACE, C1QA, C1QC, EIF4A1P4, FOXM1, NDP, PRIMPOL, PTK6, ECM1, HOXB4, PLCB1, TIMP1, PDGFB, SLC8A1, ITGB7, EEIG2,
SWAP70, EGFL8, FAM117A, RNASE2, TLCD3A, CTD-3092A11.1, SOCS2, TRIB2, ZNF658B, MRC2, CERCAM, VRK2, LXN, AGK, TPBG, SLC9B2, TRPM4, FHAD1, KIRREL3, RNASE6, CDT1, GPR183, ACTG1P15, TPRKB, PLS3,
GPR31, ITGAM, RASAL1, GFRA2, HOXB3, AKR1C3, ANO6, S100A10, NAV2, BAIAP2, TCHH, COL6A2, LORICRIN, CCL22, GCKR, RP11-561B11.2, RALGAPA1P1, UBE2F-SCLY, CIP2A, GPAT3, EAF2, AIF1, RP11-235E17.2, MSC, IGF2BP1,
CPED1, AF165138.7, CEP135, SLC39A14, TMLHE, NSUN6, FABP5P7, SFMBT2, EEF1A1P13, TRIM17, RP11-49K24.6, HTATSF1P2, CALCRL, UNC5B, PNPO, ZNF823, TMEM86A, GNA12, CD180, FOXN2, ZNF546, OAZ3, NDN, MN1, PSMC1P1,
EIF4A1P10, EREG, ROBO1, NR4A3, ERCC8, AHR, RP11-632K20.6, MEP1A, ATP6AP1L, CD86, CD101, LPO, ASGR2, MICALL2, LPAR6, INSM1, AL513122.1, SEPTIN8, GFPT2, ZNF366, CAMK1, CPSF3, HAUS4, C1QB, TIAM1,
MMP10, STAMBPL1, PHLDB1, GJD3, EPB41L2, NAV1, ERMP1, HIC1, ENTPD1, COL6A1, AC004967.7, MMP2, BCKDHB, DCLRE1A, RNASE1, MAMLD1, IGLON5, ITM2C, MYO5C, JHY, MSH3, RP2, ZNF462, CHST10, TFPI,
HOXB2, ANP32E, TMEM51, EEF1A1P19, FPR3, CRLF2, HTATIP2, SLC25A25, SMOX, PIK3C2B, SCP2, SEMA3A, CD276, SKA2, IFTAP, MRPL48, RAMP1, TBC1D8, PLCB4, ATP8B4, MGAM, RPS6KA2, HCST, RAB7B, GLIPR1,
ZNF763, GOLGA8H, CISD1, RYR1, GRAMD2B, HMGN5, TUSC1, ZDHHC21, COMMD3, TPD52, USP14, ARHGAP11B, SLC44A1, TRAF5, HLA-DOA, LST1, RAB11FIP1P1, EHF, SRD5A3, AHNAK2, KCTD1, OXNAD1, TSFM, RP5-994D16.12, TNFRSF21,
SNRNP25, LMNA, BAG2, GPR85, NCS1, CAVIN3, WDR83, GUCY1B1, TNNI1, JPT1, DOCK1, FAM117B, HTRA1, BCO2, TCAF1P1, LRRC40, CSF2RA, DEF6, PLEKHG1, KCNK13, CEP170B, CSF1R, LTBP2, CALR, NUTM2A

Down-regulated or lower (250):
ABHD5, ACP6, ACVR1B, ADA, AL136097.1, AL354828.2, ANKRD18DP, AOC3, AP1S3, ASLP1, ATOH8, BBC3, BBS1, C11orf21, C15orf40, C6orf141, CA5B, CA5BP1, CABP7, CALM2P2, CATSPER1, CATSPERG, CCDC183, CCDC27, CCDC3,
CCDC88B, CCDC88C, CD22, CD37, CDH7, CDK20, CEBPE, CFAP157, CH17-431G21.1, CHDH, CHI3L1, CLDN11, CNR2, CNST, COL1A2, COL27A1, COL6A3, COLQ, CTDSP1, CTU1, CWC25, CX3CL1, CYP51A1, DALRD3, DDX11L2,
DENND2A, DHCR24, DHRS13, DNAAF5, DOCK8-AS1, DPRXP4, DRC4, DTNB, DUSP16, E4F1, EIF4ENIF1, EIF4EP1, ELMO3, EOLA2, ERCC6L, ERN1, EVA1C, FAM157A, FAM185A, FAM216A, FAM222A, FAR2, FBXL14, FBXO27, FCF1P2,
FDXR, FHL1, FLOT1, FLOT2, FOXRED2, FPR2, GATD1, GJB6, GLRA3, GPR27, GRAMD1B, GSDMA, GTF2IP1, H2BC20P, H4C15, HBB, HSPB6, HSPBAP1, ICOSLG, IGHG1, INO80B-WBP1, IQANK1, KCNJ3, KL, KLHL33,
KLHL36, LDB3, LDLR, LENG9, LIN7A, LINC00265-2P, LINC02898, LMOD1, LPIN1, LRAT, LRP3, LRRC37A17P, LRWD1, MAML2, MAPK8IP2, MCAT, METTL21A, MFNG, MGP, MME, MOGS, MOK, MRGBP, MTHFR, MTND5P10,
MXD3, MYL2, MYO15A, NAF1, NBEAL2, NEIL2, NELFE, NEURL4, NKAPL, NR1D1, NR6A1, NRROS, NSUN5P1, OLA1P3, OR7E94P, ORM1, P2RX5-TAX1BP3, P2RY2, PDZD2, PGGHG, PLA2G4B, PLEKHG6, PLPP3, POFUT2, POMT2,
POU2F2, PPP1R16A, PRAF2, PROK2, PRRT3, PTGES, PYGM, PYROXD2, QSOX2, RAB11FIP4, RAB24, RAMACL, RBMS3, RFTN2, RFX1, RGPD6, RHBDL2, RHEBL1, RIMKLB, RP11-106M3.2, RP11-1070B7.1, RP11-176H8.1, RP11-213G2.3, RP11-335G20.7, RP11-34P13.15,
RP11-434D12.1, RP11-611O2.3, RP11-646I6.3, RP11-691N7.6, RP11-77K12.1, RP11-848G14.2, RP11-872D17.8, RP4-583P15.15, RP9P, RPL23AP53, RRN3P2, RRP12, RUMY4, SCMH1, SCN9A, SECISBP2, SEMA4D, SENP3-EIF4A1, SFMBT1, SIGLEC14, SLBP, SLC13A5, SLC36A3, SLC39A11, SLC41A1,
SLC6A4, SMAD3, SMG1P5, SMIM29, SNX32, SPARCL1, SPECC1L-ADORA2A, STAG3L3, STK10, SUCNR1, SYNJ2, TAF3, TARS3, TGFB1, THAP4, THAP7, THRA, TMEM186, TMEM213, TMEM243, TMEM250, TMEM43, TMEM80, TMEM86B, TMTC4,
TNFRSF8, TNXB, TSPAN14, TTLL3, TYW1, UBTD2, UGT1A1, USF2, USHBP1, USP30, VAT1, VPS37B, WASHC2A, WDR13, ZFP92, ZFYVE27, ZNF263, ZNF284, ZNF365, ZNF396, ZNF571, ZNF584, ZNF653, ZNF70, ZNF835

Study: GSE159118
